CRCGN016_MCF10A.TP53.M_24H:H04
Homo sapiens, Harmonizome dataset Carcinogenome Chemical Perturbation Carcinogenicity Signatures

p-nitroaniline 100.46 um perturbation at 24 h in MCF10A.TP53.M (Carcinogenome)

Set type: small molecule perturbation
Association: gene-small molecule perturbation associations by differential expression of gene following small molecule perturbation
Measurement: gene expression by L1000 assay

Increased expression (50):
PCK2, CXCR4, MCOLN1, ZNF586, SLC27A3, MAMLD1, CADM1, E2F2, PNPLA6, CCL2, TRIB3, CHN1, ARID5B, QTRT1, APBB3, PPOX, H2BC12, PILRB, WBP2, ALDOC, DHX16, MOGS, H2AC7, THBS3, SLCO4A1,
SYNE2, THOC6, ZNF671, TBC1D8, CCL7, THNSL2, ABCD1, RPAP1, USP5, SLC15A3, MSH5, FBXL12, MARCHF8, PCDHGA3, SREBF2, ARHGEF11, REC8, CEP170B, GDAP1L1, WDR13, CPTP, ZNF358, PCDHB6, OSBPL10, ACP5

Decreased expression (50):
HAT1 HSPA1A BAG3 IGFBP7 LDHD PIH1D1 DYNLT3 ANXA2 HEATR1 TOR1A COTL1 CCNB2 BCAP29 CDKN1B HSPA8 POLE2 TMEM168 PPP2R3C TUBB6 EFHD2 TIPIN GLTP NUSAP1 PPP1R8 SUV39H1
PCNA CAPZA1 FASTKD5 KBTBD11 CDC42SE1 OBI1 TOR1AIP2 POLR1G TMEM109 LMO2 DNTTIP2 STMN1 COG5 CTSZ CSE1L CTR9 CDCA4 MCM3 DNAJC24 RFC2 TRIM32 SLC35F2 DCK MSN EMID1
